Organism: Homo sapiens
Source: Enrichr library HDSigDB Human 2021
Set type: gene signatures collected for Huntington's disease research
Resource: https://www.hdinhd.org/

Genes (52):
- SLC39A7 (solute carrier family 39 member 7)
- YPEL5 (yippee like 5)
- IDH2 (isocitrate dehydrogenase (NADP(+)) 2)
- GMIP (GEM interacting protein)
- PRMT8 (protein arginine methyltransferase 8)
- HSPA4 (heat shock protein family A (Hsp70) member 4)
- HSPA1L (heat shock protein family A (Hsp70) member 1 like)
- MINPP1 (multiple inositol-polyphosphate phosphatase 1)
- HSPA1B (heat shock protein family A (Hsp70) member 1B)
- PFKFB3 (6-phosphofructo-2-kinase/fructose-2,6-biphosphatase 3)
- HIKESHI (heat shock protein nuclear import factor hikeshi)
- GID4 (GID complex subunit 4 homolog)
- ADIPOR2 (adiponectin receptor 2)
- RRAS2 (RAS related 2)
- AATF (apoptosis antagonizing transcription factor)
- TKFC (triokinase and FMN cyclase)
- PRMT1 (protein arginine methyltransferase 1)
- DUS1L (dihydrouridine synthase 1 like)
- DNAJA4 (DnaJ heat shock protein family (Hsp40) member A4)
- PFKFB1 (6-phosphofructo-2-kinase/fructose-2,6-biphosphatase 1)
- IDH1 (isocitrate dehydrogenase (NADP(+)) 1)
- HSPA2 (heat shock protein family A (Hsp70) member 2)
- TALDO1 (transaldolase 1)
- ADA (adenosine deaminase)
- DDX5 (DEAD-box helicase 5)
- DDX31 (DEAD-box helicase 31)
- SLC25A29 (solute carrier family 25 member 29)
- UTP6 (UTP6 small subunit processome component)
- EDF1 (endothelial differentiation related factor 1)
- PFKFB4 (6-phosphofructo-2-kinase/fructose-2,6-biphosphatase 4)
- HSPA4L (heat shock protein family A (Hsp70) member 4 like)
- YPEL3 (yippee like 3)
- PFKFB2 (6-phosphofructo-2-kinase/fructose-2,6-biphosphatase 2)
- HSPA1A (heat shock protein family A (Hsp70) member 1A)
- ZNF593 (zinc finger protein 593)
- NGDN (neuroguidin)
- PGLS (6-phosphogluconolactonase)
- HSPA8 (heat shock protein family A (Hsp70) member 8)
- MAPK7 (mitogen-activated protein kinase 7)
- SGK2 (serum/glucocorticoid regulated kinase 2)
- DDX17 (DEAD-box helicase 17)
- SRXN1 (sulfiredoxin 1)
- TRMT11 (tRNA methyltransferase 11)
- SPO11 (SPO11 initiator of meiotic double strand breaks)
- SLC39A13 (solute carrier family 39 member 13)
- RRP9 (ribosomal RNA processing 9, U3 small nucleolar RNA binding protein)
- ADIPOR1 (adiponectin receptor 1)
- HSPH1 (heat shock protein family H (Hsp110) member 1)
- POLR1E (RNA polymerase I subunit E)
- RPIA (ribose 5-phosphate isomerase A)
- SLC35F5 (solute carrier family 35 member F5)
- DNAJA1 (DnaJ heat shock protein family (Hsp40) member A1)

Gene set: Htt103Q Changed Genes In Yeast GSE18644
Study: GSE18644
